Organism: Homo sapiens
Source: Harmonizome dataset LINCS L1000 CMAP CRISPR Knockout Consensus Signatures
Set type: gene perturbation
Association: gene-gene associations by differential expression of gene A following perturbation of gene B
Measurement: gene expression by L1000 assay

Increased expression (250):
CXCL12, SFRP1, SLC4A4, WDR7, XPO7, MMP12, LTF, CPVL, FIS1, AKR1B10, COG7, PBX3, IDH2, PADI2, SPARC, COL1A2, FABP7, PEG3, NDN, PRMT1, GYPC, LOXL1, ADH1C, CEACAM5, LYZ,
SOX11, ARID4A, MUC5AC, PTPRN2, IFRD2, C1orf54, NR2F2, NUDT9, CLDN8, LGALS13, AK4, BEX1, ENO2, RARRES1, CREB3L1, DNASE1L3, DPYSL3, CTSS, MECOM, SCNN1B, SDC2, NT5DC2, STEAP3, ACAT2, DHRS3,
NES, NME4, A2M, NEBL, FCGBP, POLR2I, BIRC5, LRRC17, CCNA2, C7, ASH2L, STOM, GGH, MAL, OPHN1, LRRN3, ASCL1, CHI3L1, MAGT1, IKBKE, ACOX2, PCLAF, CFDP1, ANXA6, MYL6B,
PRDX2, TMEM47, TMPRSS4, DDX11, GTPBP8, EIF4EBP1, TMED9, FBLN5, MOXD1, STMN2, EIF1AY, PRKAR2B, PRMT2, COL3A1, SIVA1, RRM1, BCL11A, RPS4Y1, SELENOP, CPQ, CFI, IGFBP5, MAP2K6, TNNC1, UCHL1,
CD177, GNAS, WWTR1, NHERF1, MRPL19, MPO, ASAP1, HMBS, BCL11B, CDS1, GATD3, OLFM1, BCL2A1, PCYOX1, PCYOX1L, PLPBP, MAB21L2, AUTS2, TNC, TFDP1, KRCC1, CRABP1, SCD5, IMPDH2, NRN1,
LMAN1, MEN1, B3GNT1, HPGD, ATP5F1A, NDUFA3, ADGRL2, CST7, AP1S1, SELENOW, KDM5D, CLCA4, POGLUT1, PDE4B, S100A9, PKIA, ACTA2, ITGB2, TXNL1, UQCRC1, NFATC3, MRPL23, FKBP10, BMPR1A, ITGA4,
RPS6KA1, SYK, BSPRY, FOXG1, FAM162A, SLC5A6, TPX2, FABP1, SRPX2, PRKCQ, TMOD1, PBX1, TIMM8B, GPR183, UMOD, SNCA, FAM171A1, PACSIN3, CCNG1, EXOC5, BNC2, THYN1, HAUS4, F3, MGP,
BCL2, CDH1, SLC25A12, NTS, ROBO1, ITM2A, HACD3, EFEMP2, LSM1, YIPF5, PDHB, MSL1, SLA, DLST, ATP10B, CD2, SV2A, IL2RG, HLA-DQA1, GPM6B, NUCKS1, FZD1, WFDC1, CTDSPL, GNA13,
B3GNT2, GIMAP4, PSMC3, ERLIN2, ALAD, LPAR1, CDC14B, NUDT21, NPHS2, SELENBP1, UGT2B28, ERGIC3, ETFB, CTSG, POLR2L, FABP5, ANK2, NR3C2, SUCLG2, DHRS9, SRSF1, GPX2, COL6A3, POPDC3, VWA5A,
U2AF1, PLEKHA1, S100A7, SLC4A1, CDC42, ESRP1, TMEM45A, TFF1, COX4I1, PGD, GALNT12, PRR7, LAGE3, ME2, CYP27A1, BDH2, DAXX, FHL1, BAX, RPL26L1, FGL2, ADORA2B, CHODL, CA9, FBL

Decreased expression (247):
IFI6 KRT14 PLAAT3 TXLNA HSPA1A AMIGO2 SLC38A1 IFI27 SCGB1D2 APOD ADIRF HS2ST1 MX1 ISG15 CXCL2 SERPINB2 MT1X RIN2 PARP12 HMGCS1 TPSAB1 SCGB2A2 ARHGAP29 STK26 IRF7
SLC30A1 NOTCH2NLA KANK1 HSPA6 CD55 HMOX1 DDX3X IFIT1 AMDHD2 MAGEB2 TUFT1 REG1A CRISPLD2 MAP7 PIEZO1 CHAC1 MET PLK1 KRT7 SPOCK1 HIP1R ASNS KRT17 ALOX5 RNF19B
PLXNB2 BIK KRT18 ARHGEF18 SPATA20 POLG2 MICB HERC6 SOX9 TNFSF9 PPFIA1 NOTCH2 PERP PMP22 OSR2 OAS3 TRIB3 GLA KLK5 H2BC12 SLC2A6 IGF2R CXCL11 TNFRSF10B SLC3A1
DDAH1 ARNT2 SFN TES SLCO4A1 COL11A1 QPCT SLC3A2 CCNG2 FKBP11 OSBPL10 FADS3 TOB1 WASHC4 VTCN1 PRRC2C HPSE TIPARP SPAG9 GAB2 MTCL1 OGT UBE2L6 IFI44 NNMT
DHRS2 EZR S100A11 TGFBI SCRG1 CLCN4 LAMC2 HOXB6 CDKN1A RABEP2 SULT1C2 DSP SGK1 IGFBP1 WASF1 NBPF10 SPON2 ISG20 S100A10 COMP SLC39A8 CXCL5 GNG11 INPP4B KLHL21
ANXA4 WT1 PAX5 UPP1 IFIT3 NEAT1 CTSA CLCN7 RSAD2 PLK2 SNX10 HAUS3 RHOB UBR4 MAPK8IP3 INHBA JMJD1C TRIB1 STXBP2 JCHAIN XIC TPP2 HMGN3 KLK10 DNAJB2
AMH TFPI2 NPC1 OFD1 LIMS1 EXOC3 IRS2 MAP4K4 CCN3 RAB8A CXCL1 REG3A PLEKHM1 CTH ACD PAEP LUC7L3 TMED5 CALCOCO2 ANPEP SUSD6 CXCL3 RAP1GAP2 PICALM IRF9
CDKN2A JADE3 DOCK9 TAP1 KLHL24 MT1G SBF1 CDK5RAP3 MT1E TARS1 RIGI STAT6 YBX3 HTATIP2 RELB CAV1 MAD1L1 SNAI2 UXT IFI44L CD320 ANKRD36 TAX1BP3 GADD45A LEF1
RNF6 SIKE1 SIK1 PDGFA GRN MIS18BP1 CPB1 TYMP KRT8 RNPS1 RIT1 RAPGEF2 IER5 TCF7L2 PRKAR1A ZDHHC11 ADAR USP3 RRAGC PAWR SQSTM1 SLC16A6 MYO6 BAZ2A FGFR2
DNAJC6 ADARB1 CENPT HERPUD1 LHFPL2 MYRF MT1H CHIC2 RAB9A ACSL4 IL6 MTRR CST1 EPS15 SHC1 PLEC TCTA HOXB7 KLK11 DPP4 CLDN1 SFI1

Gene list: CD96
CD96 molecule. The protein encoded by this gene belongs to the immunoglobulin superfamily. It is a type I membrane protein. The protein may play a role in the adhesive interactions of activated T and NK cells during the late phase of the immune response. It may also function in antigen presentation. Alternative splicing occurs at this locus and two transcript variants encoding distinct isoforms have been identified. [provided by RefSeq, Jul 2008] (NCBI Entrez Gene Database, 10225)
Link: https://ncbi.nlm.nih.gov/gene/10225
